Gene list: CPC006 RMUGS 6H-ag14361-25.0
Species: Homo sapiens
Database: Enrichr library LINCS L1000 Chem Pert
Set type: genes differentially expressed after treatment with a drug or compound
Resource: https://clue.io/

Up-regulated or higher (96):
APOOL DNPH1 ADA CHD8 SOX11 CARMIL1 CDK10 JPT2 PMPCA ITGB3 ALOX5AP PNLIPRP2 GOLGA1 DICER1 ANK2 CEP57 DPF2 TMEM97 BTBD7 ADCK2 HOOK2 HOXB8 CACNA1I SPINK2 CBLB
EID1 KAZN KCND3 KAZALD1 MAGOHB ECEL1 LHCGR BCL6 KCNK5 KLK13 RIMS2 PPFIBP2 ITGB5 OLFML2B ZXDC RARB AGER DENND2A ATP5F1D PDE4DIP GLP2R BMP3 CD164 NPEPL1 ITGA2B
DEFB1 OXA1L GRM5 ACAD8 IER3IP1 CLEC7A CLOCK ALPK1 PPP1R13L PPP1R12B CAPN10 OAZ2 SLC3A2 MFNG LDB3 TBC1D1 REEP4 JAK3 NQO2 GYG2 ARID5B FPGS ZXDB FAM234B ATP5MJ
MTCL1 TSKU RPL18 NUP210 AMDHD2 ITGB4 RPA1 ALDH1A3 ATP2B2 TAFAZZIN ST3GAL6 KRT5 HNRNPA3 ITSN1 ITCH NR2F6 PRPF18 RREB1 API5 PPP1R7 PRDM5

Down-regulated or lower (47):
- AGK (acylglycerol kinase)
- ANGPTL2 (angiopoietin like 2)
- ANKRD36BP2 (ankyrin repeat domain 36B pseudogene 2)
- ATAD2 (ATPase family AAA domain containing 2)
- ATF7IP (activating transcription factor 7 interacting protein)
- ATXN7L1 (ataxin 7 like 1)
- BCAR3 (BCAR3 adaptor protein, NSP family member)
- BECN1 (beclin 1)
- CCKAR (cholecystokinin A receptor)
- CCT8L2 (chaperonin containing TCP1 subunit 8 like 2)
- CD28 (CD28 molecule)
- CENPE (centromere protein E)
- CEP135 (centrosomal protein 135)
- CHMP6 (charged multivesicular body protein 6)
- COL14A1 (collagen type XIV alpha 1 chain)
- COL8A1 (collagen type VIII alpha 1 chain)
- CREBL2 (cAMP responsive element binding protein like 2)
- CSF3R (colony stimulating factor 3 receptor)
- DDX4 (DEAD-box helicase 4)
- DHRS2 (dehydrogenase/reductase 2)
- DMP1 (dentin matrix acidic phosphoprotein 1)
- DNAJC4 (DnaJ heat shock protein family (Hsp40) member C4)
- DUSP1 (dual specificity phosphatase 1)
- EDNRB (endothelin receptor type B)
- EVL (Enah/Vasp-like)
- FLOT1 (flotillin 1)
- FOXG1 (forkhead box G1)
- GCG (glucagon)
- GET1 (guided entry of tail-anchored proteins factor 1)
- GGA2 (golgi associated, gamma adaptin ear containing, ARF binding protein 2)
- GLRX (glutaredoxin)
- GNPDA1 (glucosamine-6-phosphate deaminase 1)
- GTF3C5 (general transcription factor IIIC subunit 5)
- HOXA2 (homeobox A2)
- IGHM (immunoglobulin heavy constant mu)
- IKBKE (inhibitor of nuclear factor kappa B kinase subunit epsilon)
- PSMA7 (proteasome 20S subunit alpha 7)
- PSMC6 (proteasome 26S subunit, ATPase 6)
- PSMD2 (proteasome 26S subunit ubiquitin receptor, non-ATPase 2)
- PSPH (phosphoserine phosphatase)
- PVRIG (PVR related immunoglobulin domain containing)
- RAB11FIP2 (RAB11 family interacting protein 2)
- SORBS3 (sorbin and SH3 domain containing 3)
- STAT3 (signal transducer and activator of transcription 3)
- STAT5B (signal transducer and activator of transcription 5B)
- TWF2 (twinfilin actin binding protein 2)
- ZNF586 (zinc finger protein 586)
